Organism: Homo sapiens
Source: Harmonizome dataset CMAP Signatures of Differentially Expressed Genes for Small Molecules
Set type: small molecule perturbation
Association: gene-small molecule associations by differential expression of gene following small molecule perturbation
Measurement: gene expression by microarray

Increased expression (97):
AKAP8L, AKR1C1, ANKRD12, AP1S1, APLP1, ARHGAP33, BTRC, CALD1, CASP1, CD1A, CDYL, CEACAM4, CHRNB1, COL11A1, CRMP1, CYLD, DYNC2LI1, EFNB3, EVI5, FANCA, FASTKD4, FGD1, FGF6, FLOT1, FN1,
GABRB2, GPER1, HPGD, HRH1, HROB, IGHM, INKA2, IRF5, KLHL25, LAMP1, MAPK8, MEAK7, MECR, MFAP3L, MORN1, N4BP3, NDST1, NDUFAF5, NOS1AP, NPM3, NSD3, NUP188, OGFR, OVGP1, PCDH7,
PCM1, PIP5K1A, PLAGL1, PLCD1, PLXNC1, PPT2, PTGER2, PVRIG, PYHIN1, RAB6B, RABEP2, RBFA, RBM5, RGS14, RMND5A, RNF6, RPL5, RRBP1, RXRB, S100A11, SCN10A, SCRN3, SIVA1, SLC11A1, SLC7A9,
SNX13, SRC, SRCAP, SSH3, STK17A, SULT4A1, TAPBP, TCEAL2, TENT5C, THBS4, TMEM158, TNNT3, TRAIP, TYRP1, VDR, VIPR2, ZFP36L2, ZNF277, ZNF358, ZNF609, ZNF76, ZNF770

Decreased expression (97):
- XRCC2 (X-ray repair cross complementing 2)
- CPSF4 (cleavage and polyadenylation specific factor 4)
- DAGLA (diacylglycerol lipase alpha)
- LTC4S (leukotriene C4 synthase)
- HTR1E (5-hydroxytryptamine receptor 1E)
- GUCY1B2 (guanylate cyclase 1 soluble subunit beta 2 (pseudogene))
- LHX6 (LIM homeobox 6)
- NRTN (neurturin)
- OPA3 (outer mitochondrial membrane lipid metabolism regulator OPA3)
- PLCB3 (phospholipase C beta 3)
- LRCH1 (leucine rich repeats and calponin homology domain containing 1)
- ERCC4 (ERCC excision repair 4, endonuclease catalytic subunit)
- SLC68A1 (solute carrier family 68 member 1)
- SRD5A3 (steroid 5 alpha-reductase 3)
- DPY19L1P1 (DPY19L1 pseudogene 1)
- ANKRD2 (ankyrin repeat domain 2)
- IRF6 (interferon regulatory factor 6)
- FADS2 (fatty acid desaturase 2)
- DEAF1 (DEAF1 transcription factor)
- RNF121 (ring finger protein 121)
- ARHGEF1 (Rho guanine nucleotide exchange factor 1)
- SMARCB1 (SWI/SNF related BAF chromatin remodeling complex subunit B1)
- PCSK7 (proprotein convertase subtilisin/kexin type 7)
- CIC (capicua transcriptional repressor)
- PIP5K1C (phosphatidylinositol-4-phosphate 5-kinase type 1 gamma)
- POMT2 (protein O-mannosyltransferase 2)
- LRCH3 (leucine rich repeats and calponin homology domain containing 3)
- PADI1 (peptidyl arginine deiminase 1)
- MBNL3 (muscleblind like splicing regulator 3)
- CSTA (cystatin A)
- ZNF721 (zinc finger protein 721)
- CYP1A1 (cytochrome P450 family 1 subfamily A member 1)
- VASH2 (vasohibin 2)
- H2BC11 (H2B clustered histone 11)
- ACTL8 (actin like 8)
- SUZ12P1 (SUZ12 pseudogene 1)
- CACNA2D2 (calcium voltage-gated channel auxiliary subunit alpha2delta 2)
- SCN1B (sodium voltage-gated channel beta subunit 1)
- RNF2 (ring finger protein 2)
- NFKBIL1 (NFKB inhibitor like 1)
- KLHL36 (kelch like family member 36)
- VEGFC (vascular endothelial growth factor C)
- CENPO (centromere protein O)
- DMTN (dematin actin binding protein)
- ERN2 (endoplasmic reticulum to nucleus signaling 2)
- ERCC6 (ERCC excision repair 6, chromatin remodeling factor)
- HSD17B1 (hydroxysteroid 17-beta dehydrogenase 1)
- EFHD2 (EF-hand domain family member D2)
- GTF3C5 (general transcription factor IIIC subunit 5)
- CORT (cortistatin)
- MFSD11 (major facilitator superfamily domain containing 11)
- DIXDC1 (DIX domain containing 1)
- ZNF747 (zinc finger protein 747)
- C8orf44 (chromosome 8 putative open reading frame 44)
- OR2F1 (olfactory receptor family 2 subfamily F member 1)
- HOXC5 (homeobox C5)
- NEK11 (NIMA related kinase 11)
- TRMT2B (tRNA methyltransferase 2B)
- CDKN2D (cyclin dependent kinase inhibitor 2D)
- IL4R (interleukin 4 receptor)
- USB1 (U6 snRNA biogenesis phosphodiesterase 1)
- ST3GAL1 (ST3 beta-galactoside alpha-2,3-sialyltransferase 1)
- A4GALT (alpha 1,4-galactosyltransferase (P1PK blood group))
- ZFP37 (ZFP37 zinc finger protein)
- PCDHA6 (protocadherin alpha 6)
- PLD3 (phospholipase D family member 3)
- ITPKB (inositol-trisphosphate 3-kinase B)
- BCL9 (BCL9 transcription coactivator)
- RSPH14 (radial spoke head 14 homolog)
- SMG1 (SMG1 nonsense mediated mRNA decay associated PI3K related kinase)
- ZIC3 (Zic family zinc finger 3)
- MSI1 (musashi RNA binding protein 1)
- EPB41L5 (erythrocyte membrane protein band 4.1 like 5)
- TRIM16 (tripartite motif containing 16)
- TLR2 (toll like receptor 2)
- FAM169A (family with sequence similarity 169 member A)
- KREMEN2 (kringle containing transmembrane protein 2)
- ALPK1 (alpha kinase 1)
- ARMCX2 (armadillo repeat containing X-linked 2)
- INCENP (inner centromere protein)
- HOOK1 (hook microtubule tethering protein 1)
- GINS4 (GINS complex subunit 4)
- MMP2 (matrix metallopeptidase 2)
- ZNF652 (zinc finger protein 652)
- IFT140 (intraflagellar transport 140)
- NOCT (nocturnin)
- CERS4 (ceramide synthase 4)
- H2BC17 (H2B clustered histone 17)
- FBXL7 (F-box and leucine rich repeat protein 7)
- HOXA4 (homeobox A4)
- ZNF205 (zinc finger protein 205)
- TRABD (TraB domain containing)
- FLCN (folliculin)
- MBTD1 (mbt domain containing 1)
- IL12RB1 (interleukin 12 receptor subunit beta 1)
- TEP1 (telomerase associated protein 1)
- ZNF532 (zinc finger protein 532)

Gene set: methoxsalen-3302
